# 3-Acetamidophenol-700 mg/kg in Corn Oil-Rat-Kidney-1d

Organism: Rattus norvegicus
Source: Enrichr library DrugMatrix
Set type: genes differentially expressed in rat or human cells and tissues after a compound
Resource: https://ntp.niehs.nih.gov/drugmatrix/

Up-regulated or higher (273):
Psmd4 LOC682217 Ppp3ca Baat Smad5 Vps51 Rab8b Tnpo3 Tpp1 Asxl1 Scn4a Banf1 Clp1 Usf2 Abi1 Zbtb7a P4ha1 Dkc1 Mycbp2 Rcor1 Cpne3 Dusp2 Pxmp4 Enpp1 Brd2
Hrg Avpr2 Fyttd1 Mrpl28 Prph Src Rassf5 Foxa3 Klf6 Gpatch8 Bend5 Wdfy1 Jade1 Erg Slc4a4 Prkaa2 Chd7 Nup214 Glod5 Nfib Abcc4 Loxl2 Mrps5 Ca2 Cblb
Sult2a2 Dst Msi2 Bckdhb Ddx24 Rbms3 Uty Camk2g Glul Cideb Fkbp5 Ghdc Qki Ipmk Slc25a30 Secisbp2l Ppp4r3a Lamp2 Mrpl45 Kmt2b Tsn Ube2g1 Msl2 Hspa5 Espn Dyrk2
Copz1 Alpk3 Ints13 Bmpr2 Nt5e Ahdc1 Gpr21 Enpep Mtmr9 Gapvd1 Dnajc3 Paics Cul5 Creg1 Tmed7 Plpp3 Rai14 Cdc50a Ednrb Hand1 Dcn Tacr1 Usp7 Zfp462 Gsta2
Spon1 Tor1aip1 Med19 Pdp2 Isg20l1 Pdpk1 Acp2 Rbm25l1 Txnip Alb Ikzf5 Pdlim5 Acta2 Wdr37 Ube2b Tcf4 Il6st Mrpl43 Palm2akap2 Id4 Klf9 Srrm2 Wbp1l Psma4 Inhbe
Csad Atp2b1 Rnls Utp3 Prlr Clic2 Ctsl Dapk1 Top1 Tsc22d2 Hip1 Adora3 Magt1 Trrap Arhgef12 Rpp14 Rfc5 Clcn1 Pals1 Asic3 Itm2c Mapre1 Oxr1 Eif3a Cxxc5
Slc7a9 Mef2a Usp2 Tob2 Chst10 Dnajb9 Cd47 Atp6v1a Ttc9c Alcam Kdm5b Fam120a Prelid1 Mtdh Acsl1 Ube2r2 Xylb Eps8 Abcc1 Zcchc7 Kmt2e Nsmaf Add3 Fth1 Agtrap
Camk2n1 Kmt5a Mgat3 Mag Pcmtd2 Vapb Stx7 Irf2bpl Ccnt2 Stt3b Pgap2 Nr2f2 Faap24 Yme1l1 Vdr Trio Tdrd3 Stat3 Nf1 Galnt2 Bcr Pkd2 Bmpr1a Map3k12 Pld2
Serpini2 Cpd Tsc22d4 Jmjd1c Cdc42 Lrp6 S100b Mxd4 Mterf4 Sert1 Rbsn Pts Pecr Nlgn2 Ccng1 Med1 Trappc5 Galm Syt17 Adap2 Pum1 Lman1 Kcna2 Zdhhc20 Cdk19
Igfbp5 Etv5 Ccdc86 Slc4a1 Dgkg Mpp1 Pdia3 Capn15 Popdc2 Hmga2 Hddc2 Tnf Casr Nptxr Abcb10 Ptprj Sertad2 Cyp51 Cldnd1 Anp32a Mrpl18 Desi2 Cdkn1c Ybx1 Cavin1
Csde1 Mmp2 Gldc Myo9b Bach1 Adipor2 Gda Cipc Rnf166 Papola Cisd2 Ddx6 Klhl42 Plagl1 Rpp25l Maf Fst Sc5d Hao2 Sult1c2a F5 Sars1

Down-regulated or lower (327):
Aadat, Abhd14b, Abhd17c, Acaa2, Acadm, Acox1, Acsm2, Acss2, Acy1, Adi1, Adss2, Agrn, Agxt2, Ahcy, Aif1, Akr1a1, Aldh6a1, Ankrd13c, Anpep, Anxa1, Anxa5, Ap2m1, Apoe, Arf4, Atp1b1,
Atp5f1d, Atp5mc1, Atp5mc2, Atp5mc3, Atp5pb, Atp5po, Atp6ap2, Atrnl1, Bkgd, Bri3, Bsg, Btbd1, Btf3, C18h18orf32, C1qbp, C5h1orf210, Calm2, Calm3, Calml4, Ccdc47, Cd63, Cd74, Cela1, Ces1c, Cib1,
Cisd1, Cltc, Cltrn, Cmbl, Cmpk1, Cndp1, Coa5, Col4a1, Col4a5, Copa, Cops9, Cotl1, Cox5a, Cox7a2l, Cox7b, Cpeb4, Crtap, Cryab, Cryz, Csrp1, Cstb, Ctbp1, Ctdsp1, Cuta, Cxcl12,
Cycs, Dcxr, Decr1, Defb1, Degs1, Dek, Dhtkd1, Dio1, Dnpep, Dpp4, Dram2, Dstn, Dusp3, Dusp7, Eci3, Eef1b2, Eif4a1, Eif4g2, Entpd4, Epcam, Esd, Ethe1, Etnk1, Ezr, Fbln5,
Fbp1, Fh, Fmo1, Folr1, Furin, Fxyd2, G0s2, G6pc1, Gabarap, Galnt11, Gamt, Gatm, Gclc, Gdi2, Glb1, Glmp, Gnb1, Gpx3, Grhpr, Gspt1, Gsta3, Gstp1, Haao, Hadhb, Hbs1l,
Hcfc1r1, Higd2a, Hipk1, Hmgn1, Hnmt, Hnrnpm, Hprt1, Hsbp1, Hsd11b2, Hspa8, Hspe1, Iah1, Idh3g, Itpa, Ivns1abp, Kgd4, Khk, Kiaa1191, Pnp, Krt7, Lactb2, Lamp1, Lamtor1, Larp4b, Ldha,
Ldhal1, Ldhb, LOC690109, Lrp2, Lrpap1, Ltbp4, Maf1, Manba, Marchf6, Mat2b, Mccc1, Mcee, Mdh2, Micos10, Mif, Mpc1, Mrfap1, Mrpl17, Mrpl53, Mrps23, Mrps25, Mrps33, Msrb1, Myh9, Nap1l4,
Ndrg1, Ndufa10l1, Ndufa3, Ndufa5, Ndufb10, Ndufb5, Ndufb8, Ndufs7, Nedd4, Nherf1, Nid2, Ninj1, Nipsnap1, Nit1, Nit2, Nme2, Nnt, Npc2, Nrep, Nudt4, Odc1, Osgin1, Oxa1l, P4hb, Pacc1,
Pah, Pbld1, Pcbp1, Pccb, Pck1, Pfdn5, Pgam1, Pgap6, Pgk1, Phb2, Pkig, Plac8, Plbd2, Plekhb2, Pnpla2, Pole4, Ppp1cb, Ppp1cc, Ppp2r1b, Prdx1, Prdx2, Psat1, Psph, Pttg1ip, Pyroxd2,
Rab11a, Rab29, Rack1, Rbm39, Rbp1, Rbpms2, Retsat, RGD1561181, RGD1564906, Rheb, Rhot1, Rida, Rmnd5a, Rnasek, Rnf5, Rpl10, Rpl23, Rpl29, Rpl39, Rpl6, Rps10, Rps11, Rps15, Rps20, Rps3a,
Rps6, Rraga, RT1-Da, Samm50, Sar1b, Scoc, Scp2, Sdcbp, Sdhb, Sdhd, Selenof, Selenop, Septin4, Serf2, Serp1, Sf3b2, Skap2, Slc19a1, Slc22a1, Slc22a18, Slc22a2, Slc25a3, Slc25a45, Slc37a4, Slc3a1,
Slc6a8, Smim7, Smpd1, Snw1, Snx3, Sod1, Sostdc1, Sparc, Spp2, Sptbn1, Srsf11, Srsf5, Ssna1, Stmn1, Stmp1, Sub1, Sumo3, Sypl1, Tagln2, Taldo1, Tardbp, Tbca, Tff3, Tgm2, Thnsl2,
Tln1, Tmem14c, Tmem50a, Tmlhe, Tns1, Tomm22, Tpcn1, Tpm4, Tprg1l, Tpt1, Trappc1, Trim28, Tsc22d1, Tspan3, Tst, Tubb4b, Txn1, Ugdh, Umod, Upb1, Uqcrc2, Vdac2, Vdac3, Vps29, Wbp2,
Wdr1, Wls
